Organism: Homo sapiens
Source: Enrichr library LINCS L1000 Chem Pert Consensus Sigs
Set type: genes differentially expressed after treatment with a drug or compound
Resource: https://maayanlab.cloud/sigcom-lincs/#/Download

Up-regulated or higher (245):
NUP37, DNAJA3, PLN, SFTPC, MS4A1, TLE4, NDUFS4, HMGB1, DCLK1, FZD5, F3, NNT, DAZAP2, PID1, TOMM20, BEX1, HOPX, PON2, RBM3, HSD17B6, SFTPA2, PSMA7, COX5B, SRSF1, DLC1,
COPS2, CCNA2, USP14, AOX1, NEBL, SERINC5, TXNIP, RXRA, IFITM1, WSB1, POU4F1, CELF2, IFI44L, SMAP1, LOX, LIMCH1, CLEC7A, DFFB, TOMM22, CXADR, DES, TBC1D2B, GSTP1, XPO7, S100P,
ACTR2, PRR11, RNASE1, CORO1A, SLC35E2B, MRPS16, LYRM2, TTN, IKZF1, ANXA3, IPO7, AUTS2, ADH1B, LGR4, INPP4A, EIF2S3, NFATC3, SHC1, PRDX2, SPOCK1, NKX2-1, C1QA, HLA-DMA, ID3, TKT,
SFTPB, SCG2, CDC42EP3, SAP30, SOWAHC, XAF1, ATP5PD, COL11A1, ALDH1B1, PLA2G2A, MPZL2, EXOSC8, CYP4B1, RBM34, RPL10, FBN1, TLR4, ATP8A1, PRMT1, TAGLN2, HEY1, MAB21L2, ZNF652, SEC61G, SNRPD1,
HLA-DQB1, TMEM47, NPM1, PSMA3, CFD, THBS1, MYBPC1, CTNND1, GNAS, CANX, DAPK1, RSL1D1, IVNS1ABP, PNO1, CD55, EIF5A, LMO3, SLC25A6, DENND5A, OAS1, EPHA3, DYSF, C3AR1, VSNL1, MRPL19,
GPSM2, UBQLN2, PLK1, RREB1, COL4A3, OIP5, BST2, GOLGA8A, FHL1, BMP2, CKS2, FBLN1, PDAP1, NNMT, CCL19, AOPEP, RIN2, ZNF207, IL7R, PRRX1, RGS4, MRPL23, GJA1, PAX5, BSG,
CDC20, POLR2L, NEFH, CEACAM1, DKK3, ZNF430, OLFM1, MGP, PCSK6, DENND1B, SFTPD, RIPOR2, STMN2, RBBP4, ABCC3, FKBP11, ZNHIT3, SRSF10, CXCL13, NFIB, KAT6B, SNAP25, ACP1, LAPTM5, TMEM63A,
FERMT1, COL8A1, AKR1C3, ATG3, NDNF, CALD1, TMT1A, PLS3, NDUFB4, PELI1, MAGOH, FLRT3, NPIPB3, UBE2V2, ZNF665, NAP1L1, RAB23, LRRN3, ATP8B1, SELENOT, SUCLG2, SCARB2, LIPG, FUBP1, NAV2,
PLAC8, EFEMP1, ABR, ZMYM2, LEF1, CNN2, CTSE, DDX3X, GASK1B, ALDH3A2, ANOS1, NFKBIB, LEFTY1, ZNF586, RBFOX1, C4BPA, ISG15, SSBP1, CCNB2, ABLIM1, UNC13B, ZNF160, HOXB6, TAGLN, KRT20,
FOXO1, OXA1L, TRAM1, DUSP1, HLA-DPA1, C7, PBX3, PTP4A1, NEFM, PPIB, EIF3M, AMIGO2, FLI1, TIMM13, EIF5, HIPK3, HNRNPA1, TNNC1, HSPA8, ID1

Down-regulated or lower (247):
ABAT ACVR1B ADAMTS1 ADD2 ADO AGT AKAP12 ALB ANPEP APOA1 APOB APOD ARC AREG ARHGAP29 ARMCX1 ARMCX3 ARMCX6 ATP2B1 ATP2B4 AZGP1 BBOX1 BCAM BCAS3 BCL3
BIK CA12 CA2 CACNA1A CALHM2 CAMTA2 CANT1 CAPN2 CCL20 CDH6 CDIPT CEMIP2 CFB CHI3L1 CHI3L2 CITED1 CKAP4 CLGN CLIP3 CLMN COBL COL15A1 COL6A2 CP CPE
CRYBG1 CSTA CTSL CUL7 CXCL5 CXCL8 CYP1B1 DDIT4 DEFB1 DEPP1 DHRS7 DRC9 DSP DUSP2 DUSP5 E2F2 EHHADH ELF3 ELK3 ELOVL2 EMP3 ENPEP ETNK1 F12 FAM117A
FAM171A1 FERMT2 FGB FJX1 FLG FOXA1 FOXO4 FST FUT8 FXYD2 G0S2 GALNT3 GALNT6 GBA3 GC GDF15 GLA GLDC GPR137B GRB7 GREB1 GSTA1 HLA-B HLA-DQA1 HMGA1
HMGCS1 HMOX1 HP HS3ST1 HSPA2 IER3 IFI16 IGFBP2 IL17RB IL6R IPO13 ITPK1 JUND KIF5C KIT KLF10 KLK5 KLK6 KLK7 KLK8 KRT14 KRT15 KRT17 KYNU LASP1
LCN2 LGALS3 LGALS8 LIF LTBP3 LTF MAGEB2 MAGEF1 MAP7 MED24 MGAM MICB MLF1 MLF2 MMP7 MREG MSMO1 MTMR11 MUC16 MYCL NEU1 NEUROD1 NKX3-1 NOTCH2 NOVA1
NR2F6 NR3C1 NRCAM NTS NXT2 OXTR P4HTM PAK1 PAPSS1 PCK2 PCNA PCOLCE2 PDZK1 PDZK1IP1 PERP PHF1 PHYH PIP PKIG PMEL PNMA1 PRAME PROM1 PRUNE2 PSMD2
PTN PTP4A3 QPCT RAB13 RAD51C RAI2 RASGRP1 RBM47 RDH11 RELB RGS2 RLN2 RNF167 RRAGD S100A7 SATB2 SCGN SCPEP1 SERPINB2 SERPINB3 SERPINE2 SERPINF1 SEZ6L2 SF3B4 SLC12A2
SLC17A3 SLC3A1 SLC5A6 SLC75A1 SLCO4C1 SMCO4 SORBS3 SOX9 SPATA20 SPATS2L SPON2 SPRY1 STC1 STEAP1 STX1A SULT1C2 SYT17 TAPBP TBC1D10B TBCB TCF15 TCN1 TFF1 TFPI THAP12
TIMM22 TIPARP TM4SF4 TMPRSS3 TMSB15A TNFAIP3 TNFRSF11B TNIP1 TNIP2 TOMM34 TSC22D1 TUBA1A TUBB2A TYRP1 UBR7 UCHL1 UCP2 UGT2B28 VTCN1 WDTC1 WFDC2 ZBTB18

Set: Baclofen
